# (R)-Verapamil (hydrochloride)_HCT15

Organism: Homo sapiens
Source: Harmonizome dataset Tahoe Therapeutics Tahoe 100M Perturbation Atlas
Set type: drug perturbation
Association: gene-drug perturbation associations by differential expression of gene following drug perturbation
Measurement: gene expression by RNA-seq

(R)-Verapamil (hydrochloride) perturbation in HCT15 cell line (Tahoe Therapeutics)

Increased expression (100):
GAPDH, DSCAM, EZR, YWHAG, PCBP2, FTL, ITGA2, JUN, BCL2L1, EIF1, RPS3, CTNNB1, LOC102724023, TJP1, HNRNPH1, ARL6IP1, VMP1, MT2A, ITGB1, EIF3A, G3BP2, LDHA, UBAP2L, ZBTB20, ANKRD12,
VIM, MORF4L2, SPAG9, FLNA, SKP1, CEP290, EXOC6B, SFTPA2, ZSWIM6, AKAP9, SERPINB1, MYO6, TM9SF3, ASNS, WNK1, SLC7A11, ABI1, SCARB2, ZFAND6, WDR41, DDX5, NFE2L2, MACROD2, ATXN7, CSNK1A1,
RPL26, PLAUR, DLGAP4, TNFRSF10B, RPS12, RABGEF1, STAT1, KRT18, ITFG1, IER2, ANKRD36, WDPCP, WSB1, VEZT, SCAF8, CALU, ELF3, DDIT4, FBXO42, KLF6, RYBP, HLA-B, CCDC47, ITPR2, IGFBP3,
KIF5B, EEF2, ACTN1, FUBP1, NUP58, SON, CD44, PPP1R12B, ADARB1, STK4, TM9SF2, KLF5, TAF1, CYTH1, PCDH7, PLEKHA4, DYNC1H1, CEMIP2, SPRED1, OGA, MORF4L1, SPTBN1, CCNC, HAPSTR1, ZFAND3

Decreased expression (100):
- PTMA (prothymosin alpha)
- FAT1 (FAT atypical cadherin 1)
- HSP90AA1 (heat shock protein 90 alpha family class A member 1)
- NDRG1 (N-myc downstream regulated 1)
- RPS6 (ribosomal protein S6)
- HSP90B1 (heat shock protein 90 beta family member 1)
- TMSB10 (thymosin beta 10)
- PHLDA1 (pleckstrin homology like domain family A member 1)
- RBPJ (recombination signal binding protein for immunoglobulin kappa J region)
- RAD51B (RAD51 paralog B)
- P4HA1 (prolyl 4-hydroxylase subunit alpha 1)
- FHIT (fragile histidine triad diadenosine triphosphatase)
- HSPD1 (heat shock protein family D (Hsp60) member 1)
- TBC1D22A (TBC1 domain family member 22A)
- DLG1 (discs large MAGUK scaffold protein 1)
- AHNAK (AHNAK nucleoprotein)
- MSI2 (musashi RNA binding protein 2)
- ERO1A (endoplasmic reticulum oxidoreductase 1 alpha)
- SLC2A3 (solute carrier family 2 member 3)
- SERINC5 (serine incorporator 5)
- ESYT2 (extended synaptotagmin 2)
- LRBA (LPS responsive beige-like anchor protein)
- RPL35A (ribosomal protein L35a)
- HMGA2 (high mobility group AT-hook 2)
- PATJ (PATJ crumbs cell polarity complex component)
- TUBA1B (tubulin alpha 1b)
- P4HB (prolyl 4-hydroxylase subunit beta)
- MED13L (mediator complex subunit 13L)
- PKM (pyruvate kinase M1/2)
- PGK1 (phosphoglycerate kinase 1)
- WWOX (WW domain containing oxidoreductase)
- CTBP2 (C-terminal binding protein 2)
- POTEF (POTE ankyrin domain family member F)
- PABPC1 (poly(A) binding protein cytoplasmic 1)
- KPNB1 (karyopherin subunit beta 1)
- NFAT5 (nuclear factor of activated T cells 5)
- PDIA3 (protein disulfide isomerase family A member 3)
- PFN1 (profilin 1)
- N4BP2L2 (NEDD4 binding protein 2 like 2)
- REV3L (REV3 like, DNA directed polymerase zeta catalytic subunit)
- ZNF292 (zinc finger protein 292)
- ERRFI1 (ERBB receptor feedback inhibitor 1)
- KRT8 (keratin 8)
- FTH1 (ferritin heavy chain 1)
- VEGFA (vascular endothelial growth factor A)
- CCND1 (cyclin D1)
- HSP90AB1 (heat shock protein 90 alpha family class B member 1)
- GBE1 (1,4-alpha-glucan branching enzyme 1)
- MGAT5 (alpha-1,6-mannosylglycoprotein 6-beta-N-acetylglucosaminyltransferase)
- HELLS (helicase, lymphoid specific)
- PTK2 (protein tyrosine kinase 2)
- CACNB4 (calcium voltage-gated channel auxiliary subunit beta 4)
- MEF2A (myocyte enhancer factor 2A)
- SERBP1 (SERPINE1 mRNA binding protein 1)
- LRPPRC (leucine rich pentatricopeptide repeat containing)
- ZCCHC7 (zinc finger CCHC-type containing 7)
- S100A9 (S100 calcium binding protein A9)
- PAICS (phosphoribosylaminoimidazole carboxylase and phosphoribosylaminoimidazolesuccinocarboxamide synthase)
- FRAS1 (Fraser extracellular matrix complex subunit 1)
- SRRM2 (serine/arginine repetitive matrix 2)
- ANKRD17 (ankyrin repeat domain 17)
- RPS21 (ribosomal protein S21)
- APBB2 (amyloid beta precursor protein binding family B member 2)
- HMGA1 (high mobility group AT-hook 1)
- TAS2R14 (taste 2 receptor member 14)
- RPLP0 (ribosomal protein lateral stalk subunit P0)
- BACE2 (beta-secretase 2)
- H1-0 (H1.0 linker histone)
- CUX1 (cut like homeobox 1)
- MYOF (myoferlin)
- ATRX (ATRX chromatin remodeler)
- LOC112694756 (uncharaterized LOC112694756)
- GNPDA1 (glucosamine-6-phosphate deaminase 1)
- FHIP1A (FHF complex subunit HOOK interacting protein 1A)
- LDHB (lactate dehydrogenase B)
- PA2G4 (proliferation-associated 2G4)
- NUCKS1 (nuclear casein kinase and cyclin dependent kinase substrate 1)
- DENND1A (DENN domain containing 1A)
- MYH9 (myosin heavy chain 9)
- FAF1 (Fas associated factor 1)
- SETD5 (SET domain containing 5)
- RPS13 (ribosomal protein S13)
- PIK3C2A (phosphatidylinositol-4-phosphate 3-kinase catalytic subunit type 2 alpha)
- SLC2A1 (solute carrier family 2 member 1)
- EIF4G1 (eukaryotic translation initiation factor 4 gamma 1)
- XRCC5 (X-ray repair cross complementing 5)
- ZNRF3 (zinc and ring finger 3)
- ZRANB3 (zinc finger RANBP2-type containing 3)
- INSIG2 (insulin induced gene 2)
- PARD3 (par-3 family cell polarity regulator)
- NF1 (neurofibromin 1)
- ASPH (aspartate beta-hydroxylase)
- HNRNPK (heterogeneous nuclear ribonucleoprotein K)
- MTHFD1L (methylenetetrahydrofolate dehydrogenase (NADP+ dependent) 1 like)
- PTGES3 (prostaglandin E synthase 3)
- RPL11 (ribosomal protein L11)
- ZFHX3 (zinc finger homeobox 3)
- DDX17 (DEAD-box helicase 17)
- TEAD1 (TEA domain transcription factor 1)
- GMDS (GDP-mannose 4,6-dehydratase)
